Organism: Homo sapiens
Source: Harmonizome dataset LINCS L1000 CMAP Signatures of Differentially Expressed Genes for Small Molecules
Set type: small molecule perturbation
Association: gene-small molecule associations by differential expression of gene following small molecule perturbation
Measurement: gene expression by L1000 assay

Increased expression (56):
GPR183, ASNS, CEBPG, PDZD8, ID2, ARL4C, TIMP3, ENPP2, CDH1, GADD45A, TACSTD2, H1-2, AQP1, ALDOB, PSPH, MMP12, SLC25A13, CHAC1, MARS1, SPON2, 1060P11.3, AGT, CST1, XBP1, KDM5D,
HOXA5, ZHX2, DDX3Y, TSC22D3, IGFBP2, COG2, ZNF451, PIH1D1, EFNB2, GADD45B, CREB1, TARP, TIMM22, IGFBP3, EMX2, KLK5, TTC39A, CRABP2, AMFR, NR1D2, RPS4Y1, SCAF8, CLEC2B, TARS1, CXCR4,
EIF1AY, CXADR, REG3A, CDKN1C, HOXA10, PITPNC1

Decreased expression (89):
ABHD3, AMIGO2, ANKRD36B, ANXA4, ATP2A2, BRCA1, C2CD5, CADPS2, CAV1, CCND2, CHPT1, CMAHP, COCH, CSRP1, CTSS, DDX17, DNAJA1, DNAJB1, DPYSL3, DRAM1, EIF5, FKBP1A, GNA11, GNPTAB, GOLGA8A,
GOLGA8B, HBB, HMGA2, HPGD, HSP90AA1, HSPA8, HSPH1, IFI16, IGHM, IGLV2-23, IL32, JCHAIN, KLF5, KRT7, LGALS3BP, LINC00342, LOC100272216, LONP2, LTBP2, MAGED1, MAN1A1, MCM6, MEG3, MET, METTL3,
MLXIP, MSLN, MUC5B, MYO5C, MZB1, NBPF10, NTS, OGT, OXA1L, PAK6, PIP, PKM, PLAT, POLE2, PTPRK, RIN2, RSRP1, SEMA3C, SFRP1, SLC25A4, SLC5A3, SMC4, SPARC, TES, TFRC,
TLE5, TM4SF1, TMEM243, TNFAIP2, TPSAB1, TPSB2, TRIM22, TSEN2, TUBB4B, UCHL1, VAMP1, WASHC4, WFDC2, XIST

Set: BRD-K51575138_TPCA-1_SNGM_6.0_h_10.0_um
